Organism: Homo sapiens
Source: Enrichr library Diabetes Perturbations GEO 2022
Set type: genes differentially expressed in disease samples or models against controls
Resource: https://appyters.maayanlab.cloud/#/Gene_Expression_T2D_Signatures

Up-regulated or higher (151):
BCO1, ELF5, PAK5, CCDC172, TEX12, TMCO5A, FABP7, KCND3, PLIN1, CES1, BMP3, CIDEC, IGSF21, MYOC, PLA2G2A, ACSL6, RAB38, TGFBR3L, FAM110A, LOXL4, ENAM, NYAP2, XIRP1, TMEM191C, SFRP1,
IZUMO4, SLC10A1, TMEFF1, HES7, LRTM1, NPTX1, FLRT3, RHOXF2, FAM151A, SCUBE1, ACTN3, TLR9, LYG2, CAPN14, ADAM7, NRN1L, GDA, TTLL6, ADIPOQ, DMRT1, TSPAN16, CUX2, POU1F1, ADH4, CFAP61,
NR4A1, GRAMD1C, PLA2G4E, RDH8, KRT1, FRMD1, HPSE2, FOS, TMT1A, SEC14L3, LBP, BDNF, PLAG1, PDE11A, KCNT2, LGI1, CHL1, HCAR2, GYPA, SHISA3, EGR1, MYH1, DRC7, FAM25G, ZP2,
CYP4B1, AQP4, EPB41L4B, MIA2, VSX1, SH2D7, SLPI, QRFPR, CALB2, KCNK1, SACK1B, CALML6, TUBA3D, HSD11B1, CYP4Z1, ZFP36, LVRN, CYP2W1, OXCT1, MAL2, AZGP1, VN1R2, CAPN8, PATE2, ARG2,
CCDC192, SLX1B, NR4A3, ASPG, GYG2, FAM216B, EPHA6, ATP10B, HSFY1, CKLF-CMTM1, CYP4F2, BMPER, IL1RAPL1, INA, SPATA31D1, OSTN, CHURC1-FNTB, DEFA3, HLA-DRB5, CDKN2B, ACVR1C, GCNT2, MYLK2, ALAS2, MSH4,
CSF3, BTN1A1, PDE3B, PPP1R1B, GFRAL, PSMA8, PRR32, HBG2, NR0B2, SLITRK3, CXCR5, BTG2, S100B, AJAP1, LGALS12, FPR2, HLA-DOB, JCHAIN, KIF4B, RGPD1, RHOD, PRSS50, PCK1, SLC5A1, METTL21C,
PCDH8

Gene list: GSE157585 ResistTrainMetformin Hs Muscle
Study: GSE157585
